AIM2
Homo sapiens, Harmonizome dataset CM4AI KOLF21J CRISPRi Gene Perturbation Atlas

absent in melanoma 2. AIM2 is a member of the IFI20X /IFI16 family. It plays a putative role in tumorigenic reversion and may control cell proliferation. Interferon-gamma induces expression of AIM2. [provided by RefSeq, Jul 2008] (NCBI Entrez Gene Database, 9447)

Set type: gene perturbation
Association: gene-gene perturbation associations by differential expression of gene A following perturbation of gene B
Measurement: gene expression by RNA-seq

Increased expression (230):
SPHKAP, ANXA10, GGTA1, FAM209B, CXCL14, ILDR2, DSG1, SLC11A1, PPBP, C19orf67, SLC28A1, GABBR2, THEM6, TM4SF20, NPAP1, BBS9, ERVV-2, LY6G6D, ISL2, LYPD5, CSF3R, OIT3, HTR6, PLVAP, BSX,
HABP2, COL20A1, CD274, SEC23B, DNASE1L2, TEX13B, ROBO4, SPINK4, SELPLG, MS4A4A, FAM180A, CASP4, SLC28A2, GMNC, EDDM3A, S100A3, WNT8B, NCCRP1, TBATA, PODNL1, CRYAA, MPP4, TMEM217, DNAAF6, OR1L8,
SKOR2, ZNF560, KCNJ1, AVP, PAX8, GDNF, ARSF, FAM221B, UBE2U, PTGER4, TPPP, NTRK1, LOC124906892, EIF2S3B, PCDHGA9, MCHR1, AVPR1A, OPRM1, LTB4R2, SPCS1, ABCC12, TMPRSS7, SQOR, CCDC198, AJM1,
CATSPERT, OR9H1, SPMIP10, CIROZ, DRC5, EPCIP, LITAFD, GREP1, ARMH2, GC, WNT16, SMTNL1, ZNF575, OR2AT4, ZSWIM2, WNT11, CCR6, IRF5, PCDHA2, ACOT4, IZUMO1, SH3TC2, SLAMF1, KLRF1, GATA2,
ROPN1, SAMD15, C7, CNTFR, SBSN, S100B, CCR7, EXOC3L4, PRB1, CROCC2, THTPA, AQP7, CTAGE4, BPIFB2, TBC1D10C, PRM1, CALHM1, SPINK9, NIPAL4, APLNR, CSF2RB, SHOX, FIGLA, SCGB1A1, FCN1,
KRT15, HP, ALAS2, KCNK4, ZSCAN4, C22orf42, NUPR1, MAGED4B, OR4D1, SLC38A3, RGS8, RGS4, TRIM7, FAM151A, MB, PSMB3, NLRP14, TF, COX7B2, DHH, ARHGAP20, CATIP, EGR3, ZFP92, C20orf144,
KLK4, CHRNA6, GALNTL5, CYP3A43, A1CF, KRTAP5-2, NPS, BTBD19, TGM3, CHRDL2, GHRH, ZPLD1, SNAI2, GPT, PPP1R3G, NPR3, TRAF3IP3, TFCP2L1, CACNG3, HTR4, PEX11B, GALNT5, ITIH2, NPC1L1, PATE2,
LRRC74A, CLCNKA, GCM1, SLC51B, SLC22A9, HECTD3, GJA4, FNDC7, CALHM2, LIMS2, PROX1, KANK4, RAB27B, PPP1R3D, TMEM8B, GDF15, TUBG2, METTL13, KBTBD3, TMEM35B, FAM171A2, SLC5A3, CYP2S1, IL20RA, CDC25C,
TOR1AIP1, P2RY12, SCN5A, ASB18, PCDH12, NCBP1, RCE1, GOLGA6L4, ZKSCAN1, MTF2, SYT10, NAA35, TUBB6, GYPC, SEPTIN10, LINS1, MRPL13, ODAD4, MARVELD2, SNCB, EPDR1, ATXN1L, KCNS3, IL20RB, DLAT,
ZNF148, CHFR, PMM1, NRG3, PTPN2

Decreased expression (115):
- BCL6B (BCL6B transcription repressor)
- NACAD (NAC alpha domain containing)
- LOC122539214 (Zinc finger protein LOC122539214)
- ADAMTS18 (ADAM metallopeptidase with thrombospondin type 1 motif 18)
- IL23A (interleukin 23 subunit alpha)
- TMEM81 (transmembrane protein 81)
- P2RX1 (purinergic receptor P2X 1)
- ADGRD2 (adhesion G protein-coupled receptor D2)
- MOCS1 (molybdenum cofactor synthesis 1)
- PANO1 (proapoptotic nucleolar protein 1)
- PCDHGA12 (protocadherin gamma subfamily A, 12)
- PCDHA5 (protocadherin alpha 5)
- GRM6 (glutamate metabotropic receptor 6)
- DNAJC5G (DnaJ heat shock protein family (Hsp40) member C5 gamma)
- MEP1B (meprin A subunit beta)
- ASB9 (ankyrin repeat and SOCS box containing 9)
- NBPF8 (NBPF member 8)
- DNAAF1 (dynein axonemal assembly factor 1)
- FAM3D (FAM3 metabolism regulating signaling molecule D)
- RAD17 (RAD17 checkpoint clamp loader component)
- GPR83 (G protein-coupled receptor 83)
- CAPS (calcyphosine)
- ACOT12 (acyl-CoA thioesterase 12)
- CYP2E1 (cytochrome P450 family 2 subfamily E member 1)
- KCNG2 (potassium voltage-gated channel modifier subfamily G member 2)
- CKM (creatine kinase, M-type)
- CCDC92 (coiled-coil domain containing 92)
- ARHGAP15 (Rho GTPase activating protein 15)
- C11orf87 (chromosome 11 open reading frame 87)
- BRINP3 (BMP/retinoic acid inducible neural specific 3)
- TNFRSF19 (TNF receptor superfamily member 19)
- ADGRE3 (adhesion G protein-coupled receptor E3)
- KCNE2 (potassium voltage-gated channel subfamily E regulatory subunit 2)
- ZFYVE27 (zinc finger FYVE-type containing 27)
- RPL3L (ribosomal protein L3 like)
- MYH3 (myosin heavy chain 3)
- SVOP (SV2 related protein)
- CDC5L (cell division cycle 5 like)
- BTNL9 (butyrophilin like 9)
- BCO1 (beta-carotene oxygenase 1)
- CYP2C18 (cytochrome P450 family 2 subfamily C member 18)
- JAML (junction adhesion molecule like)
- GABRR1 (gamma-aminobutyric acid type A receptor subunit rho1)
- H4C12 (H4 clustered histone 12)
- CELF3 (CUGBP Elav-like family member 3)
- ARG1 (arginase 1)
- GPRC6A (G protein-coupled receptor class C group 6 member A)
- FNDC1 (fibronectin type III domain containing 1)
- UBXN10 (UBX domain protein 10)
- MAJIN (membrane anchored junction protein)
- CHCT1 (CHD1 helical C-terminal domain containing 1)
- PARL (presenilin associated rhomboid like)
- A4GALT (alpha 1,4-galactosyltransferase (P1PK blood group))
- MDH2 (malate dehydrogenase 2)
- NDUFA7 (NADH:ubiquinone oxidoreductase subunit A7)
- GUCD1 (guanylyl cyclase domain containing 1)
- PSMC2 (proteasome 26S subunit, ATPase 2)
- NDUFAF4 (NADH:ubiquinone oxidoreductase complex assembly factor 4)
- ANPEP (alanyl aminopeptidase, membrane)
- ALOX12 (arachidonate 12-lipoxygenase, 12S type)
- ZXDB (zinc finger X-linked duplicated B)
- C15orf40 (chromosome 15 open reading frame 40)
- LCA5L (lebercilin LCA5 like)
- SMIM20 (small integral membrane protein 20)
- TOR1B (torsin family 1 member B)
- FAM227B (family with sequence similarity 227 member B)
- GK (glycerol kinase)
- ASPSCR1 (ASPSCR1 tether for SLC2A4, UBX domain containing)
- PLAAT5 (phospholipase A and acyltransferase 5)
- PRH1 (proline rich protein HaeIII subfamily 1)
- CCDC71 (coiled-coil domain containing 71)
- RNF207 (ring finger protein 207)
- AUTS2 (activator of transcription and developmental regulator AUTS2)
- MAU2 (MAU2 sister chromatid cohesion factor)
- TP73 (tumor protein p73)
- IFI35 (interferon induced protein 35)
- HLA-DMA (major histocompatibility complex, class II, DM alpha)
- MOB3C (MOB kinase activator 3C)
- IP6K1 (inositol hexakisphosphate kinase 1)
- YJEFN3 (YjeF N-terminal domain containing 3)
- TEX11 (testis expressed 11)
- IQCC (IQ motif containing C)
- HSD17B1 (hydroxysteroid 17-beta dehydrogenase 1)
- TCEANC (transcription elongation factor A N-terminal and central domain containing)
- RNH1 (ribonuclease/angiogenin inhibitor 1)
- ZFP37 (ZFP37 zinc finger protein)
- RILPL1 (Rab interacting lysosomal protein like 1)
- TMLHE (trimethyllysine hydroxylase, epsilon)
- SLC35A3 (solute carrier family 35 member A3)
- LYRM4 (LYR motif containing 4)
- SFXN1 (sideroflexin 1)
- N4BP2 (NEDD4 binding protein 2)
- OGN (osteoglycin)
- FUZ (fuzzy planar cell polarity protein)
- CTPS1 (CTP synthase 1)
- DAB2 (DAB adaptor protein 2)
- PBX3 (PBX homeobox 3)
- RAB39A (RAB39A, member RAS oncogene family)
- ZNF689 (zinc finger protein 689)
- DACT3 (dishevelled binding antagonist of beta catenin 3)
- CENPF (centromere protein F)
- LYSET (lysosomal enzyme trafficking factor)
- RNF214 (ring finger protein 214)
- TUG1 (taurine up-regulated 1)
- CNBD1 (cyclic nucleotide binding domain containing 1)
- CHST8 (carbohydrate sulfotransferase 8)
- ZNF577 (zinc finger protein 577)
- STK38L (serine/threonine kinase 38 like)
- FAM234A (family with sequence similarity 234 member A)
- KRIT1 (KRIT1 ankyrin repeat containing)
- PRMT3 (protein arginine methyltransferase 3)
- NAGS (N-acetylglutamate synthase)
- SEC16A (SEC16 homolog A, endoplasmic reticulum export factor)
- B3GAT3 (beta-1,3-glucuronyltransferase 3)
- CNGA4 (cyclic nucleotide gated channel subunit alpha 4)
